Increased/decreased resistance to virus in Vero-E6|VERO C1008, Virus: rcVSV-SARS-CoV-2-S (vesicular stomatitis virus expressing the SARS-CoV-2 spike)
Chlorocebus sabaeus, BioGRID ORCS

A custom mitochondrial mini-pool library was used that targeted 810 mitochondrial proteins to screen for the functional impact of factors that likely associate with SARS-CoV-2 RNA. The viral screen identified genes that confer resistance (pro-viral) or sensitization (anti-viral) when targeted by sgRNAs. These are indicated by a positive Z-score for enrichment (pro-viral genes knocked out) or depletion (anti-viral genes knocked out), respectively, with a conservative significance threshold of  FDR =< 0.001.

Cells: Vero-E6|VERO C1008 (African green monkey kidney cell line)
Setup: Virus Exposure, 7 Days, Virus: rcVSV-SARS-CoV-2-S (vesicular stomatitis virus expressing the SARS-CoV-2 spike)
Phenotype: response to virus
Library: CRISPRn Targeted Library (Flynn, 2021) (CRISPRn, knockout, Cas9)
Format: Pool, positive and negative selection
Genes scored: 890
Analysis: Delta Z scores
Hit criterion: Score.1 (Z-score) < 0.0 AND Score.2 (FDR) <= 0.001 OR Score.1 (Z-score) > 0.0 AND Score.2 (FDR) <= 0.001
Study: Flynn RA (2021), PMID 33743211

Hits (103):
- CTSL (cathepsin L): Z-score 22.1
- ACE2 (angiotensin converting enzyme 2): Z-score 18.9
- WDR81 (WD repeat domain 81): Z-score 10.6
- TRAF3 (TNF receptor associated factor 3): Z-score 9.32
- RPUSD4 (RNA pseudouridine synthase D4): Z-score 8.2
- MRPS35 (mitochondrial ribosomal protein S35): Z-score 7.18
- SLC44A1 (solute carrier family 44 member 1): Z-score 6.95
- HSD17B8 (hydroxysteroid 17-beta dehydrogenase 8): Z-score 6.41
- BLOC1S1 (biogenesis of lysosomal organelles complex 1 subunit 1): Z-score 6.22
- NTHL1 (nth like DNA glycosylase 1): Z-score 5.93
- DMAC1 (distal membrane arm assembly component 1): Z-score 5.57
- ATPSCKMT (ATP synthase c subunit lysine N-methyltransferase): Z-score 4.89
- ABCB7 (ATP binding cassette subfamily B member 7): Z-score 4.87
- NUDT10: Z-score 4.85
- MRPS6 (mitochondrial ribosomal protein S6): Z-score -4.84
- NOD2 (nucleotide binding oligomerization domain containing 2): Z-score -4.87
- UQCC3 (ubiquinol-cytochrome c reductase complex assembly factor 3): Z-score -4.88
- MALSU1 (mitochondrial assembly of ribosomal large subunit 1): Z-score -4.94
- MGST1 (microsomal glutathione S-transferase 1): Z-score -4.96
- SDHA (succinate dehydrogenase complex flavoprotein subunit A): Z-score -4.99
- ALDH7A1 (aldehyde dehydrogenase 7 family member A1): Z-score -4.99
- APEX2 (apurinic/apyrimidinic endodeoxyribonuclease 2): Z-score -5.02
- RBFA (ribosome binding factor A): Z-score -5.04
- VRK2 (VRK serine/threonine kinase 2): Z-score -5.04
- SLC25A5 (solute carrier family 25 member 5): Z-score -5.04
- SYNE2 (spectrin repeat containing nuclear envelope protein 2): Z-score -5.05
- MRPS18A (mitochondrial ribosomal protein S18A): Z-score -5.06
- C14orf119: Z-score -5.06
- COX19 (cytochrome c oxidase assembly factor COX19): Z-score -5.12
- TIMM17A (translocase of inner mitochondrial membrane 17A): Z-score -5.15
- PFDN2 (prefoldin subunit 2): Z-score -5.16
- DHRS2 (dehydrogenase/reductase 2): Z-score -5.19
- SLC25A46 (solute carrier family 25 member 46): Z-score -5.19
- ALDH6A1 (aldehyde dehydrogenase 6 family member A1): Z-score -5.19
- ECI2 (enoyl-CoA delta isomerase 2): Z-score -5.19
- MRPL43 (mitochondrial ribosomal protein L43): Z-score -5.3
- TAMM41 (TAM41 mitochondrial translocator assembly and maintenance homolog): Z-score -5.31
- XRCC3 (X-ray repair cross complementing 3): Z-score -5.33
- ETNPPL (ethanolamine-phosphate phospho-lyase): Z-score -5.35
- AK4 (adenylate kinase 4): Z-score -5.38
- MMAB (metabolism of cobalamin associated B): Z-score -5.42
- SDHAF2 (succinate dehydrogenase complex assembly factor 2): Z-score -5.44
- DARS2 (aspartyl-tRNA synthetase 2, mitochondrial): Z-score -5.45
- SIRT5 (sirtuin 5): Z-score -5.5
- SLC25A14 (solute carrier family 25 member 14): Z-score -5.57
- ATP5PB (ATP synthase peripheral stalk-membrane subunit b): Z-score -5.61
- TIMM22 (translocase of inner mitochondrial membrane 22): Z-score -5.65
- MRPL15 (mitochondrial ribosomal protein L15): Z-score -5.67
- PRODH (proline dehydrogenase 1): Z-score -5.68
- HIBCH (3-hydroxyisobutyryl-CoA hydrolase): Z-score -5.71
- COX20 (cytochrome c oxidase assembly factor COX20): Z-score -5.74
- UQCR11 (ubiquinol-cytochrome c reductase, complex III subunit XI): Z-score -5.84
- MRPL40 (mitochondrial ribosomal protein L40): Z-score -5.85
- PEMT (phosphatidylethanolamine N-methyltransferase): Z-score -5.88
- FKBP8 (FKBP prolyl isomerase 8): Z-score -5.89
- ACADL (acyl-CoA dehydrogenase long chain): Z-score -5.95
- SUCLA2 (succinate-CoA ligase ADP-forming subunit beta): Z-score -5.97
- TOP1MT (DNA topoisomerase I mitochondrial): Z-score -5.98
- KARS1 (lysyl-tRNA synthetase 1): Z-score -5.98
- SLC25A23 (solute carrier family 25 member 23): Z-score -5.99
- GIMAP8 (GTPase, IMAP family member 8): Z-score -5.99
- AK6 (adenylate kinase 6): Z-score -6.13
- HADH (hydroxyacyl-CoA dehydrogenase): Z-score -6.23
- RIDA (reactive intermediate imine deaminase A): Z-score -6.27
- CMPK2 (cytidine/uridine monophosphate kinase 2): Z-score -6.31
- MRRF (mitochondrial ribosome recycling factor): Z-score -6.36
- 103237701: Z-score -6.4
- ND3 (NADH dehydrogenase subunit 3): Z-score -6.42
- SERAC1 (serine active site containing 1): Z-score -6.46
- SECISBP2 (SECIS binding protein 2): Z-score -6.48
- DHODH (dihydroorotate dehydrogenase (quinone)): Z-score -6.49
- NDUFB8 (NADH:ubiquinone oxidoreductase subunit B8): Z-score -6.55
- NDUFS8 (NADH:ubiquinone oxidoreductase core subunit S8): Z-score -6.57
- MRPL52 (mitochondrial ribosomal protein L52): Z-score -6.59
- DHFR (dihydrofolate reductase): Z-score -6.62
- MTUS1 (microtubule associated scaffold protein 1): Z-score -6.65
- MRPS9 (mitochondrial ribosomal protein S9): Z-score -6.66
- HCCS (holocytochrome c synthase): Z-score -6.69
- NLN (neurolysin): Z-score -6.77
- MRPS33 (mitochondrial ribosomal protein S33): Z-score -6.78
- LIG3 (DNA ligase 3): Z-score -6.81
- CYP2E1 (cytochrome P450 family 2 subfamily E member 1): Z-score -6.85
- COQ9 (coenzyme Q9): Z-score -7.04
- DLD (dihydrolipoamide dehydrogenase): Z-score -7.27
- PFDN4 (prefoldin subunit 4): Z-score -7.3
- MRPL16 (mitochondrial ribosomal protein L16): Z-score -7.38
- COX15 (cytochrome c oxidase assembly factor COX15): Z-score -7.45
- PARS2 (prolyl-tRNA synthetase 2, mitochondrial): Z-score -7.48
- MRPL38 (mitochondrial ribosomal protein L38): Z-score -7.63
- MRPS14 (mitochondrial ribosomal protein S14): Z-score -7.77
- SUPV3L1 (Suv3 like RNA helicase): Z-score -8.04
- COA6 (cytochrome c oxidase assembly factor 6): Z-score -8.17
- MRPS25 (mitochondrial ribosomal protein S25): Z-score -8.31
- PARG (poly(ADP-ribose) glycohydrolase): Z-score -8.43
- WDR26 (WD repeat domain 26): Z-score -8.44
- MRPL51 (mitochondrial ribosomal protein L51): Z-score -8.58
- DYNLL1 (dynein light chain LC8-type 1): Z-score -11
- TMLHE (trimethyllysine hydroxylase, epsilon): Z-score -11.2
- HIRA (histone cell cycle regulator): Z-score -11.5
- SLC25A26 (solute carrier family 25 member 26): Z-score -11.6
- ACSL4 (acyl-CoA synthetase long chain family member 4): Z-score -11.8
- LARS2 (leucyl-tRNA synthetase 2, mitochondrial): Z-score -13.4
- CABIN1 (calcineurin binding protein 1): Z-score -18.1
